Gene list: LJP005 BT20 3H-NVP-AUY922-3.33
Species: Homo sapiens
Database: Enrichr library LINCS L1000 Chem Pert
Set type: genes differentially expressed after treatment with a drug or compound
Resource: https://clue.io/

Up-regulated or higher (55):
PRAME HERPUD1 MZB1 IGHM IGLJ3 DNAJB9 MANF IGLV2-23 CDK2AP2 HSPA6 JMJD6 IGKC PLEKHA5 NIBAN1 SFN LCN2 IGHD POU2AF1 H2BC8 CHN2 XBP1 RELN PTCH1 IGKV3-20 IGL
TSPAN8 JCHAIN WIF1 ZNF652 HSPA8 HSP90AA1 CRELD2 DNAJA1 DNAJB1 AMIGO2 TENT5C CP SLC35B1 IGLL3P COL2A1 RAD9A FKBP11 SDF2L1 DDIT3 SAT1 RGS2 GUSBP11 HSPH1 ARMCX3 CFH
EIF5A WFDC1 HSPA5 NKX3-1 HSP90B1

Down-regulated or lower (20):
AZGP1, TFAP2B, PTGER3, IER3, CA2, OPN3, BEX1, TFF1, TCF4, WT1, MAP7, CXCL12, FABP4, NEBL, ID4, CD36, HOXA10, NREP, H4C3, EMX2
